# Mouse liver 6 months vs 26 months GSE20426 aging:377

Organism: Mus musculus
Source: Enrichr library Aging Perturbations from GEO
Set type: genes differentially expressed between older and younger samples
Resource: http://www.ncbi.nlm.nih.gov/geo/

Up-regulated or higher (425):
1110059G10Rik, 2010003K11Rik, 2210016H18Rik, 2310043M15Rik, 2410002F23Rik, 2410006H16Rik, 2410022M11Rik, 2610028L16Rik, 2700079J08Rik, 4833411C07Rik, 4833417J20Rik, 4930480G23Rik, 4931408D14Rik, 5730507C01Rik, Aatk, AB124611, Abcc9, Abcg8, Abracl, Acnat2, Acta1, Actn3, Adam11, Adamdec1, Adamts1,
Adgre4, Adipoq, AF251705, AI132709, Aif1, Amd1, Apoa4, Apol9b, Arhgap6, Arid1a, As3mt, Asns, Atp2a1, AU020206, Axl, BC021614, BC089597, BC094435, Bgn, Blnk, Blvrb, Bst2, C1qa, C1qb, C1qc,
Cadm4, Ccdc122, Ccl6, Ccn2, Cd14, Cd207, Cd3g, Cd52, Cd5l, Cd68, Cd74, Cd79b, Cd9, Cdhr5, Cdk5rap1, Cfd, Cfp, Cidea, Cirbp, Clca1, Clec1b, Clec4a3, Clec4f, Clec7a, Clmb,
Clstn3, Coro1a, Cox8b, Cpt1a, Crlf2, Crygn, Csad, Csf1r, Csprs, Ctcflos, Ctla2a, Ctla2b, Ctss, Ctsz, Cxcl13, Cxcl14, Cxcr4, Cyb561, Cyba, Cybb, Cyp17a1, Cyp26a1, Cyp2b9, Cyp2c37, Cyp4f16,
Cyp7a1, D630033O11Rik, D630039A03Rik, Dipk1a, Dmrta1, Dmxl2, Dnajc12, Dnajc22, Dntt, Dpy19l3, Dram1, E2f7, Ear12, Efemp1, Ehbp1l1, Enpp1, Epc2, Etfbkmt, Evi2b, F2r, F630007L15Rik, Fabp4, Fabp7, Fam241a, Fam76b,
Fam89a, Fcer1g, Fcgr3, Fcgr4, Fcna, Fgfr1, Filip1l, Fitm1, Fmnl2, Folr2, Fpr2, Fubp3, Gadd45g, Gbp2, Gbp2b, Gbp3, Gdf10, Gem, Ggh, Gja4, Gm19313, Gm4354, Gm7969, Gm8350, Gnai1,
Gpc1, Gpx3, Grm8, Gsdmd, Gsn, Gsta1, Gsta2, Gvin1, H2-Aa, H2-Ab1, H2-Ea, H2-Eb1, H2-Q6, H2-Q7, H2-T23, Hcls1, Hexb, Hhex, Hmox1, Hpse, Hsf2bp, Hunk, Icam1, Ier3, Ifi204,
Ifi211, Ifi27, Ifi27l2a, Ifi27l2b, Ifi44, Ifih1, Ifit1, Ifit2, Ifit3, Ifitm1, Igh-VJ558, Ighg, Ighg1, Ighg2b, Igkv6-23, Igkv8-30, Igkv9-120, Iglc2, Iglc3, Iglv1, Igsf6, Il2rg, Ildr2, Irf2, Irf7,
Irs1, Isyna1, Itgb2, Itpripl2, Jchain, Jun, Kcnj10, Kcnt2, Kctd12, Klf2, Lbr, Lgals3, Lgmn, Lhx2, Lilrb4a, LOC100041885, LOC100048499, LOC100503923, LOC100505088, LOC100505274, LOC433053, Lpl, Ltb, Ly6a, Ly6c1,
Ly6d, Ly6e, Ly86, Lyz1, Lyz2, Mamdc2, Marveld2, Mat2a, Meg3, Meiob, Mfap1a, Mfsd2a, Mgat4b, Mir22hg, Mmd2, Mmgt2, Mndal, Morc3, Mpeg1, Ms4a4d, Ms4a6b, Msn, Mtm1, Mustn1, Myh1,
Myh2, Myh4, Myl2, Mylip, Mylpf, N4bp2l1, Naip2, Naip5, Nanp, Nat8, Ncmap, Ncoa6, Nebl, Nfe2, Nfe2l2, Nfkbiz, Noct, Npr2, Ear2, Oas1a, Oasl2, Obp2a, Olfml1, Olig1, Onecut2,
Or2ag2b, Orm3, Pdgfc, Pdk4, Per1, Pglyrp2, Pik3r5, Pira1, Pira2, Pla2g5, Pla2g7, Plac8, Plce1, Pld4, Plscr1, Plscr2, Pltp, Plvap, Pmm1, Pou2af1, Ppp1r14a, Prex1, Prkaa1, Pros1, Prtn3,
Psmb8, Psme1, Ptgs1, Ptprc, Rad51b, Raet1a, Rasgrp2, Rasl10a, Rassf5, Rbm19, Rbm3, Rbms1, Rbp1, Rdh9, Rec114, Reg3b, Rev1, Rexo4, Rnd2, Rnf145, Rnf43, Rpp40, Rras, Rtp4, S100a8,
S1pr5, Samd9l, Sat1, Scaf8, Cd36, Sdr9c7, Serpina12, Serpina3g, Serpinb1a, Sgk1, Shfl, Shisa5, Sik1, Slc10a2, Slc11a1, Slc13a3, Slc15a3, Slc16a7, Slc17a5, Slc22a26, Slc22a29, Slc22a3, Slc25a4, Slc36a4, Slc39a2,
Slc3a1, Slc40a1, Slc44a2, Slco1a4, Slfn8, Slpi, Smad6, Smoc2, Snhg11, Snhg12, Soat2, Sos2, Sowahb, Speer5-ps1, Spi1, Srgn, Sri, Steap4, STXBP3A, Sult1d1, Susd1, Tbc1d24, Tbc1d2b, Tbc1d4, Tbx3,
Tcp11l2, Tek, Tgfbi, Tgm1, Tgtp1, Thbd, Themis2, Tifa, Timd4, Tmem176a, Tmem176b, Tmem245, Tmem267, Tmem51, Tmem53, Tmem86a, Tmsb4x, Tnfaip8l2, Tnfsf12, Tnfsf13, Tnnc2, Tnnt3, Tollip, Treml4, Trim24,
Trim30a, Trim30d, Trip6, Tspan17, Tyrobp, Ugt3a1, Usp18, Usp2, Usp6nl, Vnn1, Vsig4, Vwf, Wfdc2, Zbp1, Zbtb11os1, Zfand4, Zfp268, Zfp445, Zfp740, Zfp810, Zfp979, Zfp991, Zkscan17, Znf41-ps, Zzz3

Down-regulated or lower (174):
Acot1, Dhdh, Ces2c, Acox1, Etnppl, Akr1c14, Drd3, Col1a1, Igfals, Dglucy, Tmem132d, Ints2, Hspa1b, Nnt, Junb, Hspa13, 5830458C19Rik, Morn2, 1700023H06Rik, Col3a1, Elovl3, Slco1a1, Tceal8, Gmppb, Sdf2l1,
Cyp39a1, B230114P17Rik, H3c15, Hsp90aa1, Ephx2, Serp1, Rnase2a, Angptl8, Cela1, Syvn1, Azin1, Col27a1, Lrrc59, Appl1, Xlr3b, Dhcr7, Dnajb11, Mal2, Gm20199, H3c14, 4930545L23Rik, Phkb, Zfp518a, BC024137, H3c2,
Hsp90b1, Keg1, Saa2, Hsph1, Ca14, Gm8615, Acads, Hes6, Cry1, Cdh1, Lyve1, Wfs1, Acsl1, Mt1, Fmo1, Cyp4a14, Creld2, Slc46a3, Srm, A430091L06Rik, Insig1, Neat1, Slc22a7, Chid1, Abca8a,
Slc35b1, Slc26a3, Nudt7, Serpina4-ps1, Etnk2, Cyp8b1, Hectd2os, Cyp2b10, Igfbp1, 9630013D21Rik, Gypc, Irx5, Manf, Tmem25, Erp29, Cd163, Derl3, Dnai1, Sec23b, Nme1, Acot2, Onecut1, Odc1, Actg1, Acsm3,
Cox6b2, Uba5, A1cf, Mterf2, AW987390, Mki67, Spsb3, H2ac23, Tsc22d3, Nrep, Sco2, Camk2n2, 4930542D17Rik, H4c2, Saa3, Hsd3b6, Aqp8, Cks1b, Bach2, Saa4, Serpina1c, Kmo, Cited2, Or10a4, 1810019D21Rik,
Hsd3b5, Dmbt1, 9230114K14Rik, Mpst, Wdfy1, Ddc, Ca3, Gck, Cdpf1, Nucb2, Me1, 1700006A11Rik, Clec2h, Dnajb14, Ttc39c, Dph1, G0s2, Cyp2j5, Klf10, Pycr2, Cyp2d13, Abca1, Mrps27, Aacs, Cyp2c55,
Slc39a4, Col5a2, Aldh1l1, Asb12, Aqp4, Mt2, Cyp4a31, Hspb1, Gale, Zfp322a, Retsat, H2bc22, Dynll1, Hyou1, Hsd3b4, Slc17a3, 9530001P21Rik, Degs1l, Sc5d, Thrsp, Stpg3, Krt19, Pdia3, Cspg5

Study: GSE20426
